Perturbed factor: Sfpq (DataSet_11_228)
Species: Mus musculus
Database: KnockTF
Method: differential expression after knockdown or knockout of a transcription factor or cofactor; direction is not given

Most changed genes, in the source's order (500):
Epha1, Dppa3, Bspry, Cartpt, Etv4, Lhx5, Eya2, Mas1, Klhl25, Gbp2, Hpca, Neurog2, Clvs1, Tdrd5, T, Tmem140, Igsf21, Ccnjl, Nkain4, Sorcs2, Fam236f, Nupr1, Nhlh2, Cblc, Tead4,
Syne1, Bend7, Mfng, Ptn, Dmrtc1b, Dpp6, Hpn, Esrp1, Grhl2, Alg13, Tcea3, AI661453, Lgals3, Ebf3, Zmat4, Dnd1, Pcdhb17, Pla2g10, Ddah1, Thsd7a, Tal2, Rtn1, Zxdc, Fxyd6, Cfc1,
Btbd19, Amn, Kcnj12, Rdh11, Tbc1d2, Sdk1, Pgbd5, Jakmip2, Zc3h11d, Pof1b, Polr3gl, Kcnmb4, Spsb4, Ms4a4d, Sema3f, Ncam1, Foxn4, Ccdc93, F10, Csrnp1, Tnk1, Pitpnm3, Tbr1, Marveld3, Fgfbp1,
Eras, Notch3, Klhl14, Rcan2, Gtsf1l, Cpe, Chrdl1, Esrp2, Wnt11, Smcr8, Pid1, Chgb, Krtap5-2, Pmepa1, Dusp2, Pla2g5, Endod1, Resp18, Stx16, Mst1r, Apc2, Fut10, Ppm1h, Pgr, Insrr,
Mal2, Cntn3, Mapk8ip2, Slc4a1, Nlgn2, Rbp1, Greb1l, Pdzrn4, Palmd, Gxylt1, Trim47, Mkrn1, Krtap5-5, Cd79b, Ptchd1, G0s2, Irx3, Birc7, Cdx2, Cul4b, Klk5, Il12rb1, Slc43a2, Trim69, Rnft2,
Cebpb, Acot1, Adora2b, E2f2, Amhr2, 1700003F12Rik, Rarb, Izumo4, Scube1, Fam162a, Crb1, Ubash3b, Sctr, Il6ra, Pcdhb20, Thy1, Cdh1, Ltbp1, Btbd10, Farp1, Ppp1r9b, Mcl1, Trappc8, Sox1, Erc2,
Cyp7b1, Gstm3, Dcaf12l1, Aoc2, Btn1a1, Marcksl1, Cadps2, Rlim, Gm3279, Ina, Clybl, Smim48, Cth, Romo1, Tmem125, Arhgef10l, Gria4, Insig1, Megf6, Bhlhe41, Elavl3, 1500011B03Rik, Anxa3, Tsc22d3, Gprc5c,
Lmo1, Grb10, Hexim1, Deptor, Hoxa1, Slit3, Chrm2, Isl1, Pcdhb3, She, Afg2a, Ppp1r3g, Pcdhb18, Ubxn2a, Gpr153, Serping1, Camkk1, Grip1, Nefm, Kcnip1, Aldh1a2, Hmga2, Prr11, Bace2, Npas1,
Agbl2, C2cd4b, Zic4, Gpr132, Tia1, Gpr20, Mthfd2, Alg10, Parp14, Tmem209, Fabp3, Gamt, Jdp2, Slc17a9, Col5a3, Camta1, Arhgef5, Fbxl7, Ctnna2, Gad1, Cdk5r2, Ube2n, Oxct2b, Frzb, Sgk3,
Igf1r, Ate1, Loxl2, 2310030G06Rik, Larp1b, Frmd5, Cdca5, Zyg11a, Kif5a, Lrrc36, Spef1, Maml2, Psors1c2, Nsl1, Ttyh3, Afap1, Ccdc117, Nfe2l1, Tmbim1, Eml1, Rfx4, Sorcs1, Slc25a47, Lzic, Ankrd27,
Lpar6, Notch4, Trpc3, Ceacam10, Ncald, Zfp296, Gadd45a, Hpdl, B3gnt7, Dbp, Wdpcp, Igfbpl1, Klhl26, Mup20, Lpar4, Lin7c, Vmn1r197, Acta2, Celf6, Wdr13, Rasl11b, Ankrd13c, Uck2, Tgfb1, Ccdc80,
Snx13, Snrpn, Gdf15, Esrrb, Olah, Kctd11, Fat3, Rnf125, Or51a24, Gldc, Cars1, Lynx1, Slc12a6, Prdm12, Edil3, Raph1, Phactr1, Scube2, Trub2, Zc3hav1, Rnd2, Pard6g, 2310009B15Rik, Kbtbd11, Mphosph10,
Pde4dip, Srrm3, Insl6, Syce1l, H13, Lamb3, Gtf2h1, Dnajb8, Amz1, 1110032F04Rik, Gtf2a1l, Col16a1, Gtf3c4, Fbxl17, Gab3, Rigi, Sema5b, Ptpn21, Hps6, Tmem86a, Eya4, Wwox, Cbfa2t3, Gap43, Socs2,
Sfpq, Mx2, Nrxn2, Lemd2, Rlbp1, Spsb2, Zbtb16, Pik3cb, Cox6b2, Flrt3, Cacna2d3, Cplx2, Mthfd2l, Khdrbs2, Zfp654, Efna2, Sec14l4, Slc26a1, Matcap1, Slc44a1, Rabep2, Abca4, Aloxe3, Trio, Cbln1,
Apol9a, Zmynd10, Gsc2, Calca, Il11ra1, Dsg2, Fam163b, Zfhx4, Cdh2, B130034C11Rik, Nol8, Lhx3, Lhx1, Ndrg2, Vamp2, Dsp, Abcc1, Klf11, Rcn3, Lrrfip1, Kcna5, Mtus2, Midn, Robo2, Fsaf1,
Stx3, Creg1, Or52e7, Fzd7, Kif2c, Tirap, Dnajb2, Hrh3, Prkar2b, Mamdc4, Pdk1, Echdc2, Acoxl, Pcdha8, Calcoco2, Stc2, Prkcb, Zfp523, Nudt16, N4bp3, Helz, Kcnc2, Irak2, Riiad1, Rrp12,
Acp5, Wif1, Zfp39, Anxa1, Mapt, Usp15, Rgs16, Raet1b, Agtpbp1, Vstm2b, Kif20b, Pdxk, Hecw2, Ebi3, Txlnb, Col4a6, Itga10, Serf1, Fto, Cpne5, Ppp4r4, Bnip3l, Btrc, Klhl11, Pcmtd2,
Rapgefl1, Hipk2, Plcd1, Mapre3, Vwce, Ptpn13, Sik2, BC048507, Edn1, Bloc1s1, Gss, D4Ertd617e, Pcdhb10, Slc44a5, Egln3, Socs3, Gm10220, Bahd1, Lrrc8e, Pofut4, Ttf2, Atad2, Slc35d3, Bmp1, Ripply1,
Colec12, Ache, Slc5a3, Gdpd5, Pparg, Hsd11b1, Mns1, Csmd1, Smtn, Eri3, Mrps18b, Med14, Fbxl20, Mgst3, Sox21, Nav2, Ckap4, Flrt1, Slc16a13, Smo, Gm8096, Trip13, Chrna7, Faf2, Mxra8,
Slc19a3, Dnajc25, Nup62cl, Caps2, 2900041M22Rik, Bcl2l11, Zfp655, Cenpe, Thsd4, Ttc19, Ttc28, Sdc4, Tmem139, Naa25, 2010106E10Rik, Wipf1, Ca10, Blm, Efcab10, Cebpg, Plcl1, Plekhg5, Add3, Ak3, Nutf2
